Set: GSE217105 0 V 1 GEMCITABINE MOUSE
Species: Mus musculus
Database: Enrichr library RummaGEO DrugPerturbations 2025
Study: GSE217105
Set type: genes differentially expressed after treatment with a drug or compound
Resource: https://rummageo.com/

Up-regulated or higher (692):
Aatk, Abca13, Abcb8, Abcc4, Abcd4, Abhd8, Abraxas2, Acbd5, Acly, Acox3, Adam10, Adam9, Add3, Adpgk, Agfg1, Ahsa1, Aifm1, Aimp1, Akap13, Akr1b1, Alas1, Aldh2, Aldoa, Alox5ap, Amdhd2,
Ampd2, Ampd3, Ankrd40, Ano6, Anxa1, Anxa11, Anxa2, Anxa6, Aoah, Ap2a2, Ap3m1, Ap3s1, Ap3s2, Apaf1, Aplp2, App, Aprt, Arf3, Arhgap1, Arhgap26, Arhgap30, Arhgdib, Arl6ip1, Armc10, Arsg,
Asap1, Atg101, Atg9a, Atosb, Atp11a, Atp11b, Atp13a2, Atp2a2, Atp2c1, Atp5f1a, Atp5f1c, Atp5f1d, Atp5mc1, Atp5pb, Atp6ap2, Atp6v0b, Atp6v0c, Atp6v0d1, Atp6v1b2, Atp6v1d, Atp8a1, Atrnl1, Atxn10, Auh, B9d2,
Bak1, Bard1, Bcas1, Bcas2, Bckdha, Bcl3, Bcr, Bfsp1, Bltp3b, Bmx, Braf, Brap, Brf2, Bri3bp, Bscl2, Bsg, Bst1, Bud23, C1rl, Cabin1, Camk2d, Camk2g, Capn2, Capns1, Casp9,
Castor2, Cbr3, Cby1, Ccdc102a, Ccdc86, Ccnk, Ccpg1, Ccr2, Cd14, Cd300lf, Cd302, Cd93, Cdipt, Cdk4, Cdkn2d, Cds2, Cebpd, Cep78, Cfap126, Cfap97, Cfb, Chd4, Cherp, Chmp1a, Chst12,
Chst14, Chsy1, Ciao2a, Ckap4, Clcc1, Clcn7, Clec4e, Clint1, Clta, Cmas, Cmtm6, Cmtr2, Cndp2, Cnot3, Coa8, Coasy, Commd7, Copb2, Coq8a, Coro7, Cox6c, Coxfa4, Cped1, Cpox, Cs,
Csf2rb, Csnk1a1, Ctdspl, Ctsa, Ctsl, Cul4b, Cux1, Cwc15, Cyth2, Dbi, Ddi2, Ddost, Ddx28, Def8, Dennd11, Dera, Dhdds, Dhrs1, Diaph1, Dmxl2, Dnajc10, Dnal4, Dnmt1, Dock8, Dpep2,
Dstn, Dynlrb1, E2f2, E2f4, Ebp, Eci2, Ecpas, Edem2, Eef1b2, Eef2, Lbp, Ei24, Eif2ak1, Eif2b2, Eif2b5, Eif4ebp2, Eif4g1, Elmod3, Emc7, Emilin1, Emilin2, Endod1, Enoph1, Entpd7, Entrep3,
Epop, Eps8, Ermp1, Erp44, Esd, Espl1, Esyt1, Exoc6, Exosc5, F10, F11r, Fam117a, Fam120a, Fam174a, Fam20a, Fam217b, Fam53b, Fam78a, Fam89b, Farsb, Fastk, FCGR1A, Fermt3, Ferry3, Fhip1b,
Flot1, Flot2, Fos, Frg1, Frrs1, Furin, G6pdx, Galns, Galnt6, Gapdh, Gapt, Gas2l1, Gatd3a, Gcnt2, Ggh, Glipr2, Glmp, Glrx, Glrx3, Glyr1, Gmps, Gnai2, Gng2, Gnpda1, Gorasp2,
Gosr2, Got2, Gpat4, Gpld1, Gpr146, Gria3, Grn, Gusb, H13, H2ac25, H6pd, Hacd3, Hars1, Haus1, Hdac6, Hdlbp, Hint1, Hk1, Hk2, Hnrnpll, Hopx, Hp, Hpse, Dap, Ibtk,
Ide, Idh1, Ier3, Ier3ip1, Iffo2, Ifi30, Ikbip, Il1rap, Immt, Inf2, Inpp5j, Ipo9, Iqsec2, Irak3, Itgam, Jak3, Jpt2, Kat2a, Kcnab2, Kcnk6, Kctd17, Kctd20, Kdm7a, Keap1, KIAA0930,
Mpp1, Kif9, Kifc3, Klhdc10, Klhl6, Kpna2, Lamc1, Lamp2, Lcn2, Ldha, Leprotl1, Lgals3, Lgals8, Lman1, Lrg1, Lrp1, Lrwd1, Lsm7, Man2b1, Man2b2, Manba, Manf, Mansc1, Map3k11, Map7d1,
Mapk6, Mark3, Mars1, Mbnl2, Mboat7, Mbtps1, Mcemp1, Mcub, Me2, Med15, Med24, Metap2, Mfsd1, Mfsd6, Milr1, Mindy1, Mlec, Mlh3, Mmadhc, Mmp19, Mmp8, Mmut, Mocos, Mogat2, Mpst,
Mpv17l2, Mrpl15, Mrpl28, Mrpl32, Mrpl4, Mrpl50, Mrpl58, Mrps14, Mrps23, Mrps30, Mrps35, Mrps5, Msh2, Mta2, Mtpn, Mtus1, Mvd, Myd88, Myof, Naaa, Narf, Nat9, Natd1, Ncln, Ncstn,
Ndrg1, Ndst2, Ndufa1, Ndufa10, Ndufa8, Ndufb11, Ndufb3, Ndufc2, Ndufs8, Ndufv2, Nf2, Niban2, Nipa2, Nit1, Nop9, Nosip, Noxred1, Npc1, Nrg1, Nsf, Nt5c, Ntpcr, Nucb1, Nxpe3, Oas3,
Ola1, Osbpl9, Osm, Otub1, Oxsr1, P4hb, Pacsin2, Padi4, Paqr8, Parp12, Pbx1, Pccb, Pdcd6ip, Pdcl3, Pdia3, Pdk3, Pdlim1, Pef1, Pgam1, Pgd, Pgm1, Phox2a, Pi16, Pigq, Pigt,
Pik3ca, Pik3cd, Pik3r2, Pkm, Plcl2, Pld1, Plec, Plekha3, Plk2, Plod3, Plp2, Plxnb2, Pnkp, Poc1b, Polr2i, Ppard, Ppib, Ppp1r3b, Ppp1r8, Ppp1r9b, Ppp6r1, Ppt1, Praf2, Prdx2, Prelid1,
Prkag2, Prkar1a, Prkx, Prok2, Pros1, Prr13, Prrc1, Cap1, Prtn3, Prune1, Psen2, Psmd2, Psmd3, Psmd6, Psmd8, Pstpip1, Ptgr1, Ptpn22, Ptpn6, Ptrhd1, Pygl, Qtgal, Rab24, Rab27a, Rab2a,
Rab31, Rab32, Rab36, Rab5if, Rab6a, Rab9, Rabggta, Rac1, Rara, Rarg, Rbm3, Relt, Rer1, Rflnb, Rfx2, Rhob, Rhoq, Rhou, Rhov, Ripk3, Ripor2, Rnf10, Rnf13, Rnf38, Rnpep,
Rpl41, Rplp0, Rpn1, Rpn2, Rps20, Rps6ka1, Rraga, Rsl24d1, S100a10, S100a11, Sap30, Sbk1, Sbno2, Scamp1, Scarb1, Sec11c, Sec22b, Sec23ip, Sec31a, Selenos, Sell, Selplg, Sem1, Sema6b, Senp5,
Serf2, Serp1, Setdb1, Aig1, Sf3a1, Sfxn1, Sfxn5, Sgms2, Sgpl1, Shisa5, Sidt2, Sigmar1, Sik3, Slc10a7, Slc12a9, Slc16a10, Slc16a6, Slc22a4, Gda, Slc25a16, Slc25a17, Slc25a30, Slc25a4, Slc2a9, Slc35c1, Slc39a11,
Slc43a2, Slc61a1, Slc66a1, Slc66a3, Slc71a2, Slc75a1, Slpi, Slx9, Smap2, Smarcd2, Snd1, Snrpa, Snrpd3, Sntb2, Snx1, Snx4, Xdh, Sort1, Sp100, Spag1, Spata6, Specc1, Sphk2, Spon1, Sppl2b,
Sptlc2, Srp19, Srp9, Ssr2, Ssr3, St3gal4, Stambpl1, Stk32b, Stn1, Stom, Stradb, Stt3a, Stx11, Stxbp2, Sub1, Sumf2, Susd6, Svil, Swi5, Tagln2, Tarm1, Tax1bp3, Tbc1d13, Tbc1d15, Tbc1d2,
Tbcd, Tcf19, Tcn2, Tcp11l2, Tesk2, Tex2, Tex264, Tfdp1, Tfec, Tgds, Tgfbi, Tgm1, Thg1l, Tiam1, Timm13, Timm17a, Timm29, Timm44, Tle3, Tlr1, Tm2d2, Tmed8, Tmem242, Tmem254, Tmem268,
Tmem38b, Tmem43, Tmem63a, Tmsb10, Tnfrsf21, Tnks2, Tpd52, Tpp2, Tppp3, Tpra1, Tpst2, Trappc14, Trappc2l, Trim16, Trrap, Tsg101, Tspan5, Ttyh3, Tubgcp3, Txn1, Txndc5, Uba1, Ube2d3, Ube2l3, Ufc1,
Ufsp2, Uggt1, Uqcrc1, Uqcrq, Usf2, Usp19, Usp3, Usp30, Usp5, Uxs1, Vamp5, Vcan, Vcp, Vdac2, Vim, Vipas39, Vps29, Vps9d1, Vrk1, Vrk3, Vsir, Wbp11, Wbp2, Wdr7, Wipf1,
Xbp1, Xpc, Xpnpep1, Xxylt1, Yipf1, Yipf4, Yipf5, Ywhae, Ywhaz, Zbtb42, Zcchc24, Zcchc8, Zdhhc12, Zeb2, Zfp106, ZNF384

Down-regulated or lower (515):
A4galt, Abca9, Ace, Acer2, Adam23, Adamts1, Adgra2, Adgrf5, Afap1l1, Aff1, Aff4, Ahctf1, Ajm1, Akt3, Aldh3a1, Aldh7a1, Aldoc, Alpk1, Ankrd11, Anpep, Antxr1, Apoe, Aqp1, Aqp11, Arhgap25,
Arhgap31, Arhgef15, Arhgef38, Asgr2, Atp6v0d2, Atp6v1b1, Atp6v1c2, Axl, B3gnt9, Basp1, Bcl2, Bcl2l11, Bend7, Bgn, Bin1, Birc2, Bmp1, Bmp5, Bmp6, Bok, Brpf3, Btbd7, Btnl9, Cabcoco1, Cadm4,
Calml3, Camk2n1, Camsap3, Card11, Cavin1, Cavin2, Cbx7, Ccdc170, Ccdc50, Ccdc68, Ccdc82, Ccdc88a, Ccl17, Ccn1, Cd274, Cd34, Cd4, Cd63, Cd74, Cd80, Cd81, Cd83, Cdh16, Cdh5, Cdk14,
Cep85, Cers4, Cfap144, Cfap90, Ch25h, Chd9, Chka, Chst11, Chst15, Chst7, Clca1, Clcf1, Cldn18, Cldn5, Clec14a, Clec1a, Clic5, Clip4, Clstn1, Clvs2, Cmtm3, Col14a1, Col27a1, Col4a1, Col4a2,
Col5a3, Crebbp, Crem, Crim1, Crlf1, Crtc1, Csf1, Ctnnd2, Ctsf, Cttnbp2nl, Cwc25, Cxcl16, Cyp2s1, Cyp4b1, Cyp51, Cyth1, Cyyr1, Dhx40, Dkk1, Dkk4, Dlc1, Dnaaf3, Dnah12, Dnhd1, Dnmt3a,
Dntt, Dock2, Dock9, Dpyd, Dst, Efcab6, Efna1, Egfl7, Egflam, Egr3, Ehf, Emcn, Eml6, Emp2, Endou, Eno4, Entpd1, Epas1, Epb41l2, Erln, Ermap, Esam, Esrp1, Ets1, Etv3,
F12, Fads1, Fads2, Fbn1, Fbrsl1, Fcgrt, Fcrl2, Fgf1, Fgfr2, Fkbp6, Flt1, Flt3, Fmnl2, Fmo2, Fndc7, Foxf1, Frk, Frmd4b, Frmd5, Frmpd2, Fstl1, Fzd3, Gabbr1, Gadd45b, Galnt16,
Gask1a, Gfpt1, Gfra2, Gng8, Gpihbp1, Gpr132, Gpr135, Gpr68, Gpx8, Gramd2b, Grwd1, Ngb, Gucy1b1, H3c1, Hc, Hcar2, Hdgfl3, Hemk1, Hepacam2, Hes1, Hif3a, Hivep1, Hivep2, Hivep3, HLA-DMB,
HLA-DOA, HLA-DOB, HLA-DQA1, Hmgcs1, Hpgds, Hr, Hrh1, Hspa1a, Hspa1l, Idi1, Igf1r, Igfals, Igfbp7, Il12b, Il1rl1, Il33, Il7r, Ildr2, Inava, Ing5, Inpp4b, Irak2, Irf1, Irx1, Itga3,
Itga9, Itgax, Itprid1, Itprid2, Ivns1abp, Jup, Kazald1, Kcnh1, Kctd12, Kdr, KIAA0040, Kif26b, Kirrel1, Kit, Kitl, Klc2, Klhl4, Klk11, Klrk1, Kmt2a, Kmt2e, Kpna4, Kras, Krt7, L1cam,
Lhfpl2, Limch1, Lmtk2, Lpin1, Lpin3, Lrrc32, Ltbp4, Lurap1l, Ly9, Lypd6, Lzts2, Maff, Magix, Map4k2, Marcksl1, Mast4, Mcc, Med13, Mef2c, Mgat4a, Mlc1, Mllt6, Mlxip, Mmp12, Mmp15,
Mras, Mrc1, Mrtfb, Ms4a14, Ms4a7, Msrb3, Msx1, Mtnr1b, Mtss2, Mycbp2, Mycl, Myh10, Myh6, Myh8, Myl7, Myo9a, Naalad2, Nab2, Nasp, Ncoa2, Nedd9, Nefm, Nek6, Nfatc2, Nfatc2ip,
Nfib, Nfkbia, Nfkbie, Ngef, Ngfr, Nipal2, Nkd1, Nme9, Notch4, Npr1, Nr1d2, Nr4a3, Nrn1, Nucks1, Odad2, Olfml2a, Ooep, Osbpl3, Oxr1, P2ry6, Pakap, Pald1, Pamr1, Parva, Pcdh1,
Pcdhga11, Pcf11, Pdcd1lg2, Pdgfb, Pdzd2, Pea15a, Phactr2, Phldb2, Pianp, Pid1, Pitpnm2, Pkp2, Pla2g10, Plek, Plekhn1, Plet1, Plpp1, Plvap, Plxna4, Plxnc1, Podxl, Pogk, Rbp4, Ppp1r10, Ppp1r26,
Prdm6, Prickle2, Prkab2, Prkag3, Psd, Ptgfr, Ptms, Ptpn14, Ptpn23, Ptprb, Ptprk, Pxdn, Tns1, Rab3ip, Rabgef1, Ralgds, Ralgps1, Rasgef1a, Rasip1, Rbbp6, Rbbp7, Rbm24, Rbpj, Rc3h2, Rel,
Reps2, Rlim, Rnf122, Rnf150, Rnf180, Rock1, Rogdi, Ror1, Rorc, Rtn4rl1, Rtp3, Rusf1, Ryr1, S100a16, Samd4, Sash1, Cd36, Scgb3a2, Scimp, Scmh1, Scn3b, Scn4b, Sdc4, Sema3c, Sema3f,
Sema3g, Sema4c, Septin3, Septin6, Septin8, Serinc3, Sftpb, Sftpc, Sgms1, Sh3bgrl2, Siglec1, Skil, Slamf7, Slamf8, Slamf9, Slc10a6, Slc14a1, Slc16a11, Slc16a12, Slc16a2, Slc18a1, Slc18b1, Slc23a2, Slc24a1, Slc27a3,
Slc30a1, Slc34a2, Slc38a2, Slc38a4, Slc46a2, Slc46a3, Slc5a3, Slc7a11, Slc7a1, Slco2a1, Slco2b1, Smad7, Smg1, Son, Spaca6, Sparc, Sparcl1, Spata13, Spata17, Spata33, Spats2l, Srebf2, St13, St3gal6, St8sia1,
Stab1, Stap1, Suco, Sulf2, Sun2, Swap70, Tasor, Tasor2, Tbxas1, Tcaf1, Tcf20, Tef, Tek, Tenm1, Tff2, Tgfb1i1, Tgfbr2, Tgfbr3, Tgm6, Tie1, Timp3, Tjp1, Tm4sf1, Tmem100, Tmem150a,
Tmem178, Tmem201, Tmem26, Tmem91, Tnfsf13b, Tnip3, Tnn, Tpm4, Tra2a, Traf1, Trerf1, Trh, Trim44, Trim56, Trim63, Tspan7, Ttc3, Tug1, Tut4, Txnip, Uba6, Ube2t, Upb1, Vash1, Vegfb,
Vldlr, Vwf, Yap1, Zbtb10, Zbtb20, Zbtb4, Zbtb46, Zc3hav1, Zcchc2, Zeb1, Zfhx3, Zfp523, Zfp704, Zfp90, Zmiz2
